Organism: Homo sapiens
Source: CM4AI KOLF21J CRISPRi Gene Perturbation Atlas, Harmonizome

Up-regulated genes (200):
ADAM29 ADRA2B ADRB3 AGPAT3 AIPL1 AKR7L ALDH3A1 AMDHD1 APOBEC3A ARL4C ASIC3 ATOSB AWAT1 BATF BCAS4 C16orf78 C3orf22 C5orf46 C7 C7orf57 C8orf90 CA5A CA9 CAB39L CCDC174
CELA1 CEP295NL CFAP184 CFAP276 CFAP45 CFI CGB7 CHAT CIRBP CLDN2 CLEC14A CLSPN CNTN2 COQ10B COX7B2 CPO CRYGN CSDE1 CXorf49C CYBB CYP27B1 CYP4F22 DBT DEFB135 DSG3
DUSP29 DUT DYNAP DYNLRB2 EPPIN ERRFI1 ERVV-1 FAM163A FAM209B FAM228A FMOD FMR1NB FOXP3 FUT6 GABRR1 GATA3 GGT5 GLOD5 GNGT2 GOLGA7B GPR151 GPR179 GPR22 GPR75 GPRC5D
GSC2 GUCY2F H1-8 H3C13 H4C11 H4C3 HARBI1 HCRTR2 ICAM4 IGF2 IL19 IL25 IRAG2 IRX1 ISLR2 ITK KCTD11 KLF1 KLHL28 LAP3 LBHD1 LGALS2 LMNA LRRC63 MAGEE1
MIA MPV17L2 MRPL28 MTTP MYH13 MYO1A NANOS2 NLRP1 NOP58 NOTCH2NLR NPFFR1 NPIPA5 NPLOC4 NTN5 NUAK2 NUTM2D NXNL1 OR9H1 PADI6 PARP3 PCDHB8 PDCD1LG2 PDYN PGC PGM5
PLAAT3 PNMA6F PPP1R3G PRB4 PRDM7 PRKRA PRLHR PRR35 PRSS51 PVRIG RDH8 RDM1 RHEX RHOF RIT1 RNF112 RTN3 SAMD15 SAMD5 SASH3 SCNN1G SEL1L2 SHMT2 SHOX2 SIGLEC15
SKOR1 SLC22A10 SLC26A4 SLC28A2 SLC35G6 SMIM35 SNIP1 SOX18 SPATA45 SPDYE5 STAB1 TAF9B TAGLN3 TAS2R40 TBC1D10C TBC1D26 TBXT TGFBR2 TGM1 TIMMDC1 TLR2 TM4SF19 TMEM52B TMEM86A TMPPE
TNFRSF18 TP63 TRIM10 TRIM47 TRIM62 TRIM74 TSEN15 TSPYL4 TTC24 TTLL8 TUBB TYRP1 UBQLN3 UHMK1 UROC1 USH1C USP26 WDR43 WNT8B ZFAND5 ZNF324B ZNF679 ZNF835 ZPBP ZPLD1

Silenced gene: DNAJC19
